Organism: Homo sapiens
Source: Harmonizome dataset NIBR DRUG-seq U2OS MoA Box Gene Expression Profiles
Set type: drug perturbation
Association: gene-drug perturbation associations by differential expression of gene following drug perturbation
Measurement: gene expression by RNA-seq

Increased expression (2):
RPL28 SPCS1

Set: CB-01-MR53_0.1uM
Dose=0.1uM, Firategrast, Integrin alpha4beta7 (LPAM-1) Antagonists;Integrin alpha4beta1 (VLA-4) Antagonists targeting ITGA4 (Novartis, 9935681)
Link: https://pubchem.ncbi.nlm.nih.gov/compound/9935681
